# LLY-507

Organism: Homo sapiens
Source: Enrichr library LINCS L1000 Chem Pert Consensus Sigs
Set type: genes differentially expressed after treatment with a drug or compound
Resource: https://maayanlab.cloud/sigcom-lincs/#/Download

Up-regulated or higher (247):
ACACA, ACAT2, ACLY, ACOX2, ADGRG2, AEBP1, AHNAK, AHNAK2, AHSG, AK4, AKR1C1, AKR1C2, AKR1C3, AKT3, ALCAM, ALDOC, AMIGO2, ANOS1, ANXA6, APOA1, APOA2, APOC1, ARF6, ARPC1B, ATP2B1,
ATP2B4, ATP6V1B2, BAG3, BHLHE41, BNIP3, BZW2, C7, CAPG, CAPN2, CARHSP1, CCNB1, CD14, CDCA4, CDH2, CDK14, CDS2, CES1, CETN2, COL10A1, CP, CSNK1A1, CX3CR1, CYP51A1, DAAM1, DHCR24,
DHCR7, DIO1, DNM1L, DOK5, DPYSL2, DUSP3, EBP, ELK3, ELOVL6, EMP3, ENO2, ENPP1, EPHB2, ERBB4, ERG28, FADS1, FADS2, FASN, FBP1, FBXW2, FDFT1, FDPS, FERMT1, FGG, FGL1,
FHOD3, FKBP5, FMR1, FN1, FOLR1, FST, FTH1, FXYD6, GALNT6, GATA6, GLA, GLIPR1, GLUL, GM2A, GPC3, GPX1, GPX2, GSDME, GSTO1, HACD1, HMBOX1, HMGA2, HMGB3, HMGCR, HMGCS1,
HPGD, HS3ST2, HSD17B7, HSP90AA1, HSPA1A, HSPA6, HSPB8, ID4, IDH1, IDI1, IDS, IGF2BP3, IL6R, INHBA, INPP5F, INSIG1, ITGA5, KCNN4, KCTD12, KMO, KRT7, KRT8, KYNU, L1TD1, LDLR,
LGALS3, LIPG, LMCD1, LMO3, LPIN1, LPXN, LRP4, LRP8, LSS, LTBP2, MAB21L2, MAFB, MAMLD1, MAPT, MAVS, MEIS1, MKKS, MLPH, MPHOSPH8, MSLN, MSMO1, MUC5B, MYH11, NAGK, NCF2,
NDRG1, NEBL, NOTCH2NLA, NPC1, NPC2, NPIPB3, NR1H2, NR3C1, NRCAM, NREP, NSDHL, NSG1, NUPR1, OPN3, P4HA1, PANK3, PBX3, PCNA, PCYOX1, PDE4DIP, PDLIM5, PEA15, PEG3, PHLDA1, PHLDA2,
PKM, PLN, PLXNA1, PNMA2, PNPLA3, PPP1R3C, PRNP, PTN, PURA, PYGB, QPRT, RAB15, RAB29, RAB3B, RBM34, RBM8A, RBMS1, RBPJ, RDH11, RESF1, RIN2, RNASE6, RPS6KA3, RRAGD, SATB2,
SC5D, SCD, SCGB2A2, SERPINF1, SFTPC, SFXN3, SIRPA, SLC15A2, SLC19A2, SLC22A3, SLC2A6, SQLE, SQSTM1, SRD5A1, SREBF2, SRSF5, SS18L1, ST3GAL5, ST3GAL6, ST6GAL1, SYBU, TBC1D9, TBX2, TENM4, TF,
TFPI, THBS2, TIMP3, TMCC1, TMEM230, TMEM41B, TNNT1, TNS1, TRAPPC3, TRIB2, TSPAN8, TTR, TUBA1A, UGT2B4, VCAN, WT1, ZBED2, ZC2HC1A, ZFC3H1, ZFPM2, ZNF185, ZNF589

Down-regulated or lower (244):
CEACAM8, PTPRN2, CALML3, S100B, ASNS, KRT14, FSTL1, COL3A1, HOXC6, IL18RAP, CDKN2C, FKBP11, BANK1, KRT1, UBE2M, CXCL8, DEFA4, PDZD8, PCCB, LAMA4, LIMA1, FOXO1, DCLK1, ANPEP, KCNJ2,
PAX5, DSG1, CLDN1, HLTF, SELE, HLA-B, BTBD3, CA12, NOTCH1, KRT16, RCAN1, HNRNPL, SUB1, PDGFD, CA2, PLAC8, CXCL11, MME, VWF, HBB, GOLM1, CCL8, MYCBP, HOXC10, PCSK1,
REPIN1, XPNPEP1, CPM, PTPRH, PRF1, AHSP, GABRP, EAPP, CHMP4A, CST7, SERPINB5, MT3, VAMP5, STC2, SPINK5, TP63, ARG2, OLFM4, IDO1, CCL13, SCUBE2, SLC2A4RG, CYTIP, ARMCX2, MT1M,
TFF3, CD96, MDK, SEZ6L2, TNFAIP6, NMU, ADIPOQ, GRIA2, DBN1, SHOX2, RUNX3, ACAA1, GIMAP4, CLCA4, GSTM3, SI, RAB25, NTRK2, MSX1, DSG3, MEOX2, CLC, HSPG2, SMARCA1, COL15A1,
PRDX2, FGFR1, EGR2, HLA-DRB1, ID1, MMP3, SFRP1, CAPZA2, SLC75A1, HLA-DPB1, CSF2RB, IFITM3, PTCH1, RGCC, GZMA, PLIN1, DEFB1, AP2S1, COL18A1, MEST, LPL, PRAME, MTCL1, CRISP3, MAP7,
AUH, GIMAP6, HBD, ELANE, LSM5, SELENOW, LAMP3, ALDH1A1, PRKACB, CD40, RCN2, IL2RB, EGR3, PXMP2, MAGEA6, DLK1, DLX5, HMGN3, CCN2, IFITM2, SRPK2, APLP1, ACOT7, SRGN, GSDMB,
CA11, NNMT, CD19, GPM6B, HLA-DQA1, CNOT2, TGFA, FCER1A, SDC2, OGFOD3, CXCL14, XCL1, CXCL6, P3H2, PLOD1, SERPINB3, PIGT, HADHB, DUSP2, SFN, SERPINI1, PRG2, CXCL5, XK, FABP4,
GNB2, PRTN3, NPM3, MT1E, CD69, PRKAR2B, ANXA3, TAC1, CD74, CYTL1, CXCL1, MEOX1, AGRN, S100A8, RTN1, PRKD2, ADGRL4, HMG20B, NFE2L2, TACSTD2, AZGP1, ACSM3, MAGEA3, TFPI2, CDC20,
HOXB7, RASGRP1, FUT1, UCP2, NELL2, PPM1B, RELB, DSC3, CCDC86, CHAC1, CLCA2, KIF2A, CRABP2, EGR1, LY6D, GBP1, E2F2, MICU2, FBXO11, TUBA4A, EN1, SPRR1B, HOXB5, BBOF1, PROM1,
GALC, ENPP4, EDN1, EIF1B, TIMM9, GFRA1, RWDD1, KRT10, KRT13, CCL4, SRM, DLD, S100A7, SYNGR2, HOXB6, POMZP3, PSIP1, IFT25, POLR2L
